# GMPPB

Organism: Homo sapiens
Source: Harmonizome dataset CM4AI KOLF21J CRISPRi Gene Perturbation Atlas
Set type: gene perturbation
Association: gene-gene perturbation associations by differential expression of gene A following perturbation of gene B
Measurement: gene expression by RNA-seq

GDP-mannose pyrophosphorylase B. This gene is thought to encode a GDP-mannose pyrophosphorylase. The encoded protein catalyzes the conversion of mannose-1-phosphate and GTP to GDP-mannose, a reaction involved in the production of N-linked oligosaccharides. Alternatively spliced transcript variants encoding distinct isoforms have been described. [provided by RefSeq, Jan 2009] (NCBI Entrez Gene Database, 29925)

Increased expression (232):
LHFPL7, MAMLD1, KRT222, SLC2A5, ABCC11, NFAM1, ZFP92, AMBP, OSTN, BTLA, C19orf67, CKM, RGS21, FZD9, B3GNT3, CD6, GJC2, CNTNAP4, TMEM176B, SLCO1C1, CERKL, WEE2, NLRP5, ADAD2, IL22RA1,
TMEM176A, OR10A6, AKR1C2, ZSWIM2, FNDC7, UPB1, TYRP1, TMEM100, PEAR1, CDKN2B, TRPV5, NOTUM, HMX3, GYS2, PRR22, SLC22A9, NRSN1, MNX1, OR5A1, MEIG1, WFDC13, CYP27B1, CYP26A1, UBE2I, C3orf22,
RPL3L, LRRC10B, MOGAT3, ZNF324, ZNF324B, SHE, LGR5, MUC20, GALP, COXFA4L2, CD300LF, GPR35, PNLIPRP1, VN1R2, MGAT4D, KRT80, PLCZ1, DOK2, GCSAM, GIPC3, PHF24, FAM90A12, SPATA31H1, EXOC1L, CFAP97D2,
H4C14, TMEM225B, H1-8, CFAP206, PLAAT4, HTR3C, CSAG2, PLEKHO1, ATP13A5, MEP1A, NTRK1, TARP, TMPRSS11D, FOLR1, ZNF492, SLC46A2, OR5H2, PTPRH, CNTN6, SAMD15, SAA2, MS4A13, C6orf118, ULBP1, AXDND1,
TUBA3D, TMIE, BTN1A1, KLK11, CSTA, CLDN34, PIK3IP1, CD28, OPRK1, EDN2, RGS8, CSF1R, P2RY13, GP1BB, CAPSL, FBXO39, GBA3, GNG8, PHGR1, CLEC18A, POF1B, EFCAB9, EGR3, CGB7, EMP1,
ITGAD, CDH15, TRAPPC5, NPBWR1, FSHR, NPFFR1, HK3, TBC1D10C, FGR, AMN, CAMK2A, CDHR5, HHATL, FCN3, EOMES, SRD5A2, FLNC, CETP, CEACAM21, VMO1, GPBAR1, MLC1, PADI1, AMDHD1, MAPK8IP2,
TRAM1L1, TEX36, TMPRSS12, CLCNKB, GRAP2, VTCN1, PRRX1, LANCL3, FOSB, PRSS55, PRSS56, ECM1, TMEM45B, ABCD2, NLRP9, MC5R, GCNT3, RAB7B, TMSB10, PCDHGB6, LINC02560, URM1, PACC1, PCMT1, MCL1,
RBM12, PKHD1, YWHAH, CD1D, OCA2, CA9, ALPK1, SEC11A, TNFRSF13C, ICAM5, BCAR1, MGAT4A, WNT5B, GMEB2, DMP1, BCL2L10, QSOX2, GAL, AKNAD1, HELLS, UBC, EDC3, FKBP2, PTK2B, LSM1,
MSN, RASGEF1B, ZCRB1, HTR3A, SPATC1, ST3GAL5, ZNF133, PPT1, RAB40C, MASTL, OGFOD3, TAGLN3, PHB2, C11orf58, MGST1, PHF1, MBD1, TRIP10, POLE3, GABARAPL2, TAF3, SEC14L1, CEP15, COL18A1, UBL4A,
KRTCAP3, REXO4, CNRIP1, ZCCHC9, POLR3F, AR, EBF1

Decreased expression (110):
- RARB (retinoic acid receptor beta)
- ESRRB (estrogen related receptor beta)
- DPY19L2 (dpy-19 like 2)
- BCAN (brevican)
- BMP2 (bone morphogenetic protein 2)
- ACTA1 (actin alpha 1, skeletal muscle)
- GPLD1 (glycosylphosphatidylinositol specific phospholipase D1)
- EHBP1L1 (EH domain binding protein 1 like 1)
- BOD1L1 (biorientation of chromosomes in cell division 1 like 1)
- ACAP3 (ArfGAP with coiled-coil, ankyrin repeat and PH domains 3)
- DHDH (dihydrodiol dehydrogenase)
- POLD1 (DNA polymerase delta 1, catalytic subunit)
- PPP2R5E (protein phosphatase 2 regulatory subunit B'epsilon)
- RND1 (Rho family GTPase 1)
- BPNT1 (3'(2'), 5'-bisphosphate nucleotidase 1)
- TMEM102 (transmembrane protein 102)
- GTSF1 (gametocyte specific factor 1)
- MPPED1 (metallophosphoesterase domain containing 1)
- HSD3B7 (hydroxy-delta-5-steroid dehydrogenase, 3 beta- and steroid delta-isomerase 7)
- TLR2 (toll like receptor 2)
- GJA9 (gap junction protein alpha 9)
- FAM78A (family with sequence similarity 78 member A)
- ZNF436 (zinc finger protein 436)
- MUCL3 (mucin like 3)
- TMPRSS11F (transmembrane serine protease 11F)
- SLC6A3 (solute carrier family 6 member 3)
- PAX5 (paired box 5)
- C5AR1 (complement C5a receptor 1)
- RAD9B (RAD9 checkpoint clamp component B)
- ZGLP1 (zinc finger GATA like protein 1)
- TAF9B (TATA-box binding protein associated factor 9b)
- AQP3 (aquaporin 3 (Gill blood group))
- MUSTN1 (musculoskeletal, embryonic nuclear protein 1)
- EBF3 (EBF transcription factor 3)
- MROH5 (maestro heat like repeat family member 5 (gene/pseudogene))
- DUSP13B (dual specificity phosphatase 13B)
- CFAP299 (cilia and flagella associated protein 299)
- NACC1 (nucleus accumbens associated 1)
- ESPL1 (extra spindle pole bodies like 1, separase)
- RIN2 (Ras and Rab interactor 2)
- WDR25 (WD repeat domain 25)
- CITED1 (Cbp/p300 interacting transactivator with ED-rich tail 1)
- CDC42EP1 (CDC42 effector protein 1)
- IL23A (interleukin 23 subunit alpha)
- CORO7 (coronin 7)
- LAMP2 (lysosome associated membrane protein 2)
- MRPL28 (mitochondrial ribosomal protein L28)
- ERF (ETS2 repressor factor)
- MICU1 (mitochondrial calcium uptake 1)
- S1PR5 (sphingosine-1-phosphate receptor 5)
- CREB3 (cAMP responsive element binding protein 3)
- REL (REL proto-oncogene, NF-kB subunit)
- CCDC24 (coiled-coil domain containing 24)
- TMEM268 (transmembrane protein 268)
- NANOGP8 (Nanog homeobox retrogene P8)
- CCDC102B (coiled-coil domain containing 102B)
- PRH1 (proline rich protein HaeIII subfamily 1)
- RASIP1 (Ras interacting protein 1)
- LMTK2 (lemur tail kinase 2)
- ASB8 (ankyrin repeat and SOCS box containing 8)
- CNOT2 (CCR4-NOT transcription complex subunit 2)
- OCRL (OCRL inositol polyphosphate-5-phosphatase)
- SHC3 (SHC adaptor protein 3)
- H2AC14 (H2A clustered histone 14)
- TVP23B (trans-golgi network vesicle protein 23 homolog B)
- SLC25A38 (solute carrier family 25 member 38)
- DDIT3 (DNA damage inducible transcript 3)
- SMIM38 (small integral membrane protein 38)
- SYCE3 (synaptonemal complex central element protein 3)
- SPMIP6 (sperm microtubule inner protein 6)
- NDFIP2 (Nedd4 family interacting protein 2)
- SEPSECS (Sep (O-phosphoserine) tRNA:Sec (selenocysteine) tRNA synthase)
- TIAM1 (TIAM Rac1 associated GEF 1)
- SOS1 (SOS Ras/Rac guanine nucleotide exchange factor 1)
- SH2D5 (SH2 domain containing 5)
- GAS2 (growth arrest specific 2)
- RAB38 (RAB38, member RAS oncogene family)
- POC5 (POC5 centriolar protein)
- DDHD2 (DDHD domain containing 2)
- BNIP3 (BCL2 interacting protein 3)
- GRSF1 (G-rich RNA sequence binding factor 1)
- FBRSL1 (fibrosin like 1)
- HIGD1A (HIG1 hypoxia inducible domain family member 1A)
- NCBP3 (nuclear cap binding subunit 3)
- ADORA2A (adenosine A2a receptor)
- GDF3 (growth differentiation factor 3)
- TMEM253 (transmembrane protein 253)
- MMP14 (matrix metallopeptidase 14)
- LECT2 (leukocyte cell derived chemotaxin 2)
- PPP1R3E (protein phosphatase 1 regulatory subunit 3E)
- ACO2 (aconitase 2)
- USP38 (ubiquitin specific peptidase 38)
- KEL (Kell metallo-endopeptidase (Kell blood group))
- GAL3ST4 (galactose-3-O-sulfotransferase 4)
- ZNF431 (zinc finger protein 431)
- RAB21 (RAB21, member RAS oncogene family)
- ALG11 (ALG11 alpha-1,2-mannosyltransferase)
- ZMYM5 (zinc finger MYM-type containing 5)
- PRKRA (protein activator of interferon induced protein kinase EIF2AK2)
- SPRING1 (SREBF pathway regulator in golgi 1)
- TTPAL (alpha tocopherol transfer protein like)
- MAP2K7 (mitogen-activated protein kinase kinase 7)
- ITFG1 (integrin alpha FG-GAP repeat containing 1)
- TEX10 (testis expressed 10)
- PRKCG (protein kinase C gamma)
- LRRC3B (leucine rich repeat containing 3B)
- CENPVL3 (centromere protein V like 3)
- SNAI1 (snail family transcriptional repressor 1)
- NSG2 (neuronal vesicle trafficking associated 2)
- ERCC5 (ERCC excision repair 5, endonuclease)
